LJP006 BT20 3H-QL-X-138-3.33
Homo sapiens, Enrichr library LINCS L1000 Chem Pert

Set type: genes differentially expressed after treatment with a drug or compound
Resource: https://clue.io/

Up-regulated or higher (23):
- MYOF (myoferlin)
- CCND2 (cyclin D2)
- PTN (pleiotrophin)
- RGS10 (regulator of G protein signaling 10)
- ALCAM (activated leukocyte cell adhesion molecule)
- KAT6B (lysine acetyltransferase 6B)
- GATA3 (GATA binding protein 3)
- THBS4 (thrombospondin 4)
- CX3CR1 (C-X3-C motif chemokine receptor 1)
- GBP2 (guanylate binding protein 2)
- DEPP1 (DEPP autophagy regulator 1)
- SOX4 (SRY-box transcription factor 4)
- SLC38A2 (solute carrier family 38 member 2)
- CEBPD (CCAAT enhancer binding protein delta)
- WEE1 (WEE1 G2 checkpoint kinase)
- PHLDA1 (pleckstrin homology like domain family A member 1)
- TM9SF3 (transmembrane 9 superfamily member 3)
- NR2F2 (nuclear receptor subfamily 2 group F member 2)
- TBC1D15 (TBC1 domain family member 15)
- IRS2 (insulin receptor substrate 2)
- DUSP6 (dual specificity phosphatase 6)
- TFF1 (trefoil factor 1)
- CDKN1B (cyclin dependent kinase inhibitor 1B)

Down-regulated or lower (29):
- AGT (angiotensinogen)
- ALDH1A1 (aldehyde dehydrogenase 1 family member A1)
- AOC1 (amine oxidase copper containing 1)
- CEACAM6 (CEA cell adhesion molecule 6)
- CP (ceruloplasmin)
- DDX3Y (DEAD-box helicase 3 Y-linked)
- EIF1AY (eukaryotic translation initiation factor 1A Y-linked)
- EPHX1 (epoxide hydrolase 1)
- FABP5 (fatty acid binding protein 5)
- HBEGF (heparin binding EGF like growth factor)
- HP (haptoglobin)
- IGHM (immunoglobulin heavy constant mu)
- IGKV1-5 (immunoglobulin kappa variable 1-5)
- IMPA2 (inositol monophosphatase 2)
- KRT16 (keratin 16)
- KRT6A (keratin 6A)
- LCN2 (lipocalin 2)
- MALL (mal, T cell differentiation protein like)
- MYH10 (myosin heavy chain 10)
- RPS4Y1 (ribosomal protein S4 Y-linked 1)
- S100A2 (S100 calcium binding protein A2)
- S100A7 (S100 calcium binding protein A7)
- SLC26A2 (solute carrier family 26 member 2)
- SLC27A2 (solute carrier family 27 member 2)
- SPRR1A (small proline rich protein 1A)
- SPRR1B (small proline rich protein 1B)
- SPRR2B (small proline rich protein 2B)
- TMEM14A (transmembrane protein 14A)
- TUBB3 (tubulin beta 3 class III)
